# BRD-K06543683_-666_MCF7_24.0_h_10.0_um

Organism: Homo sapiens
Source: Harmonizome dataset LINCS L1000 CMAP Signatures of Differentially Expressed Genes for Small Molecules
Set type: small molecule perturbation
Association: gene-small molecule associations by differential expression of gene following small molecule perturbation
Measurement: gene expression by L1000 assay

Increased expression (114):
RCBTB2, SPAG16, ISG15, ORM1, SERPINF1, CD44, SPARC, CCN2, DKK3, ANGPTL2, ARL4C, LY96, CXCL9, GPNMB, HLA-DQA1, COL11A1, TMEM45A, HTRA1, MYL9, 1060P11.3, EIF5A, EIF1AY, CCN1, OLFM4, SULF1,
BEX1, SERPINA1, DEFA4, PDGFD, AP3S1, ADD3, SHOX2, COLEC12, CADM1, LCK, CHI3L1, TIMP3, COL5A2, FABP4, FST, MFAP2, RAPGEF5, COL3A1, A2M, TSPAN12, INSM1, SST, CTSK, TFPI2, TMEM158,
DUSP6, DESI2, SFRP4, COL10A1, ITGA4, NT5E, PLS3, BTG3, AEBP1, GPX1, MFAP5, SNX7, LUM, RNF128, PTPRC, ECM1, PLVAP, COL1A1, SMYD3, THBS2, RTN1, VEGFA, CLEC2B, MMP11, IGFBP7,
COL1A2, CD24, H1-2, SCG5, MX1, ASPN, NCF1C, IFI44, ANXA1, TRDV3, LYN, STC1, DPP4, GBP1, DPYSL3, MMP9, CPE, GJA1, SCGB2A1, CALD1, COL6A2, IFITM1, SERPING1, MSN, COL8A2,
LRRC15, EPHX1, LOC100272216, CAVIN1, TUSC3, CXCL10, FGL2, GSN, GUSBP3, MDFIC, SNAI2, RGCC, CEACAM1, PNMA2

Decreased expression (142):
PCNA, CANT1, GEMIN4, TFAP2B, THUMPD1, KLF4, INTS5, LYSET, JPT1, IER3, TMEM100, UTP3, NRIP1, CYP1B1, NET1, BUB1, TM2D3, PRC1, TSPYL1, MSH6, DNAJA1, CTR9, DBF4, TMX4, FEM1B,
SCAF8, TDP1, DLGAP5, PRPF4, TACSTD2, MTPAP, SLC19A2, EIF4A3, TFF1, GDI2, CCNA2, POP4, TRAPPC4, CHPT1, IDI1, TOB1, KPNA2, MRFAP1L1, POLG2, PAK4, GPRC5A, BAG3, SFN, MCM10, KIF20A,
TFAP2C, NUP50, CDCA4, CDC20, CRNKL1, TCN1, ADNP, PATZ1, TBX2, GLOD4, GRWD1, H2AX, HSPA8, NOTCH2, RACGAP1, HSPA14, GABPB1, IMP3, MACF1, NR2F2, GATA3, MGAT2, ID2, CKS2, MCOLN1,
HOXC6, CHMP7, PARP2, CSTF1, FOXO3, RPP38, MRPS2, UBE2C, PDS5A, RANBP2, RAB14, JADE2, CCL18, CENPA, PRP4K, SCEL, TOP2A, RBM15, TFPI, TNC, IGF1R, NOP56, TSKU, CEBPZ, PRSS23,
AHNAK, FEN1, SPTBN1, SETX, UTP11, UTP14A, ATMIN, OPN3, ATP1B1, MKI67, CCNB2, ARL6IP1, SOX4, B3GNT1, NFKBIA, SUV39H1, ABCF3, EED, DKK1, UBE4A, CD58, ZNF185, RCHY1, KYNU, AURKA,
CA12, ADO, RIOX1, BAG5, RNMT, DLD, YME1L1, ASF1A, TSPYL5, PLK1, CDC123, MYC, IMPA2, SLC27A2, NMD3, DNAJB1, AGR2
